# Adipose-Derived Mesenchymal Secondary Lymphedema GSE132936 1

Organism: Homo sapiens
Source: Enrichr library RNAseq Automatic GEO Signatures Human
Set type: genes differentially expressed between conditions of a GEO RNA-seq study

Up-regulated or higher (250):
ABHD17C, ABTB1, ADAM10, ADM, AFDN, AGO2, AGTPBP1, AHRR, AL078584.1, ANKRD33B, ANP32B, ARHGAP11B, ARHGAP23, ARHGAP29, ARHGAP6, ARMCX1, ARRDC1, ASS1, ASXL1, ATP11C, BAHCC1, BCL7A, BLVRB, BRD8, C11orf91,
C4orf46, C6orf132, C8orf88, CAD, CAPG, CARD10, CARHSP1, CCN3, CDC25B, CDC42EP4, CDC7, CDCA7L, CDK5RAP2, CDON, CENPP, CEP57, CEP83, CNKSR2, CNKSR3, CNTNAP1, COL8A2, CPNE2, CRIP1, CTDSP1, CTSC,
CZIB, DAAM2, DAPK2, DEK, DENND3, DNM1, DYNC2I2, EEF2K, EGFL6, EGLN2, ELFN1, EMILIN2, EML1, EMP1, EMP2, EMX2, ERRFI1, EVA1C, FAM111A, FAM167A, FANCE, FBL, FES, FGF9, FHAD1,
FHL1, FNBP1, FYN, GIGYF1, GMDS, GPSM2, GSDMD, GTPBP1, HCFC1R1, HDAC5, HIF3A, HNRNPF, HOXA13, HOXB13, HR, HRH1, HS6ST1, IFI35, IFT57, IL6R, IMPA2, IMPDH2, IPO5, JADE2, KANK2,
KCTD9, KDM1B, KIT, KLF4, LBR, LCORL, LIPC, LMX1B, LRRC71, MACROD1, MAD1L1, MAD2L2, MAF, MAP2K2, MAP2K7, MAP3K3, MAP7D3, MARVELD2, MATN2, MBOAT1, MCM6, MCMBP, ME3, MEGF6, MEOX2,
MICALL1, MIIP, MINDY2, MIS18BP1, MKX, MRE11, MRGBP, MRGPRF, MTMR10, MTMR14, MTSS2, NACAD, NDE1, NFATC2IP, NHSL2, OAS3, ODAD2, PCBP2, PEAR1, PHF19, PHGDH, PHLPP1, PHYHD1, PIH1D2, PKN3,
PLCD3, PLCE1, PLD2, PLEKHG4, POLD3, PPP5C, PRIM1, PRTFDC1, PSIP1, PSMG3, RALGPS2, RBBP7, RCAN2, RCC1, RFX2, RIPK3, RIPOR2, RNF220, RNH1, ROCK2, RPL10A, RPS6KA2, RPS6KA4, RSRC1, RTL10,
RTN4RL1, RXRA, S1PR2, S1PR3, SASH1, SBF2, SCCPDH, SCN8A, SCUBE2, SEMA3D, SEMA3F, SEPHS1, SEPTIN10, SF3A2, SHMT2, SHOX, SHOX2, SIX1, SIX2, SLC2A4RG, SLC37A3, SMAD3, SMARCD1, SMC3, SNTA1,
SNX15, SNX21, SNX6, SOCS3, SPIDR, SSBP4, ST6GALNAC2, STARD9, STEAP3, STK16, STK17B, STK32B, STMN3, SWAP70, SYNE2, SYNE3, TAFA5, TBX15, TEAD4, THSD7B, TIPE3, TJP2, TMCO6, TMEM184A, TMEM39B,
TMEM97, TNFRSF11B, TNFRSF6B, TOX, TPCN2, TRERF1, TRIM25, TWIST2, UBALD2, UBE2E3, UBR7, UBXN11, UNK, USP1, WDR76, WDR90, WEE1, WIPF1, YEATS4, ZFP36, ZIC1, ZIC4, ZNF367, ZNF581, ZNF598

Down-regulated or lower (249):
CPEB4, CR1, MYLK, MERTK, P4HA3, CD209, SH3PXD2A, ALPK3, STON1, TMED3, CCL2, ZNF804A, BHLHE41, GJA5, DYNLT3, TTLL7, NDST1, ANGPT1, PALMD, MGAM, CH507-9B2.1, IL6, ATP2B1, NRP2, SOX9,
PLOD2, BHLHE40, HOXB8, ARLN, SKAP2, UNC5C, ATP6V1E1, TENT5A, PPFIA4, EMC2, ANTXR1, ENO2, PCDHB10, SAT1, GREB1, ACADL, SLC4A4, ST3GAL1, CDKN2B, ALDOA, KIF3C, PCDHB9, SEMA6B, RRM2B, PTPRE,
MFAP3L, MCAM, CHD7, KIF21A, CPXM2, IL33, ATF7IP2, SCG2, SLC22A3, KCNQ3, LEPROTL1, KDM4B, AL589743.1, ITGB5, FGF11, ENC1, DOK3, PTP4A1, PCDH9, TOX2, OLR1, HAS1, BPNT2, CDKN1A, KCNC3,
EPHA3, APLP1, LIMK2, PREPL, TGM2, SERPINB7, SLC12A4, CD163, GPR155, PROCR, MYCT1, MAP9, DNM3, EDNRB, CECR2, TIGAR, ZNF622, FAM174A, CXCL16, CADPS, GRIK2, OSTM1, KDR, BNIP3, ITPRIP,
PPP1R3C, SLC19A2, LRP12, CTTNBP2, INHBA, ITFG1, FOXO1, FKBP14, HOXA6, GASK1B, HOXA3, SPARC, SLC30A3, TREM1, B4GALT1, CHD9, NKX3-1, DACT1, SATB2, COL5A2, AKAP9, PMEPA1, SHROOM4, ADAMTS12, ZNF605,
NR2F1, YWHAG, FAM13C, MLLT11, C3orf80, RP11-544M22.13, ABCA1, TPST1, DUXAP9, KDM5B, LIMK1, PCDHA3, ITGA2, LIMCH1, PITX2, RAI14, ERLEC1, STC1, CERS6, KALRN, INSYN2A, GNAQ, PARM1, EGLN1, ZNF365,
SNRPN, P4HA1, DMD, ITPR1, ZNF391, CHPF2, UBFD1, SPARCL1, CARD11, ALDOC, SLC4A3, MPI, IER3, FAM168A, SLC1A1, ANOS1, SKIL, SRGN, PLEKHA2, RASGRP3, PALM2AKAP2, PCDH7, NAP1L2, PLOD1, PLPP1,
HOXA4, LRRC4C, FHOD3, H2BC15, PCED1B, HOXB9, TMEM144, SRPX2, AC013264.1, DENND5B, SMIM3, WNT5A, GPAM, GMNC, STK38L, GOPC, TSPAN15, LANCL2, RASSF9, CDH10, IRF2BP2, ALX1, P4HA2, DOCK8, PID1,
ATP6V0E1, LGMN, HOXA5, PLA2G12A, HOXB7, COL3A1, FPR1, UFM1, AMIGO2, NOMO2, HMOX1, LDLRAD4, HTR2A, PLK2, VWA8, CDIP1, PECAM1, MGAT5, TM7SF3, DYSF, HOXB6, DCBLD1, SIM2, ARMH4, GDF15,
PCDHA10, CDK14, ITGB1, AK4, PEG3, RHOBTB3, PCDHA6, SLC35E1, CPM, ATP6AP1, MPEG1, ZNF654, KCNE4, H4C8, NPTXR, TES, EDIL3, PLPP7, TNFRSF21, SPRY3, SLC2A1, ETV5, HOXA2, UCHL1

Study: GSE132936
